methapyrilene-1588
Homo sapiens, Harmonizome dataset CMAP Signatures of Differentially Expressed Genes for Small Molecules

Set type: small molecule perturbation
Association: gene-small molecule associations by differential expression of gene following small molecule perturbation
Measurement: gene expression by microarray

Increased expression (99):
- AFG2B (AAA ATPase AFG2B)
- AHNAK (AHNAK nucleoprotein)
- AKAP13 (A-kinase anchoring protein 13)
- AKAP7 (A-kinase anchoring protein 7)
- ALPK1 (alpha kinase 1)
- ANXA2P2 (annexin A2 pseudogene 2)
- AP3S2 (adaptor related protein complex 3 subunit sigma 2)
- APOBEC3C (apolipoprotein B mRNA editing enzyme catalytic subunit 3C)
- ATG13 (autophagy related 13)
- BCLAF1 (BCL2 associated transcription factor 1)
- BPNT2 (3'(2'), 5'-bisphosphate nucleotidase 2)
- CBLB (Cbl proto-oncogene B)
- CCDC40 (coiled-coil domain 40 molecular ruler complex subunit)
- CD164 (CD164 molecule)
- CNPY3 (canopy FGF signaling regulator 3)
- CNTFR (ciliary neurotrophic factor receptor)
- CREB1 (cAMP responsive element binding protein 1)
- DDX28 (DEAD-box helicase 28)
- ECM1 (extracellular matrix protein 1)
- EEF1D (eukaryotic translation elongation factor 1 delta)
- ELF4 (E74 like ETS transcription factor 4)
- EMD (emerin)
- EPS8L1 (EPS8 signaling adaptor L1)
- FAM162A (family with sequence similarity 162 member A)
- FBLN1 (fibulin 1)
- FBXL18 (F-box and leucine rich repeat protein 18)
- FOLR1 (folate receptor alpha)
- FRMD4B (FERM domain containing 4B)
- FZD2 (frizzled class receptor 2)
- GOLGA1 (golgin A1)
- GRM4 (glutamate metabotropic receptor 4)
- GSK3A (glycogen synthase kinase 3 alpha)
- GSTA4 (glutathione S-transferase alpha 4)
- HADHA (hydroxyacyl-CoA dehydrogenase trifunctional multienzyme complex subunit alpha)
- HYI (hydroxypyruvate isomerase (putative))
- IFT25 (intraflagellar transport 25)
- KLHL24 (kelch like family member 24)
- KPTN (kaptin, actin binding protein)
- KRT38 (keratin 38)
- LDLRAD4 (low density lipoprotein receptor class A domain containing 4)
- LENEP (lens epithelial protein)
- MACF1 (microtubule actin crosslinking factor 1)
- MAPK10 (mitogen-activated protein kinase 10)
- MED16 (mediator complex subunit 16)
- METAP2 (methionyl aminopeptidase 2)
- MICALL2 (MICAL like 2)
- MMP19 (matrix metallopeptidase 19)
- MOSPD2 (motile sperm domain containing 2)
- MR1 (major histocompatibility complex, class I-related)
- MTRF1L (mitochondrial translation release factor 1 like)
- MUC5AC (mucin 5AC, oligomeric mucus/gel-forming)
- MXRA8 (matrix remodeling associated 8)
- MYL10 (myosin light chain 10)
- MYO1C (myosin IC)
- N4BP2L2 (NEDD4 binding protein 2 like 2)
- NOP16 (NOP16 nucleolar protein)
- NPPA (natriuretic peptide A)
- OR3A3 (olfactory receptor family 3 subfamily A member 3)
- PAXBP1 (PAX3 and PAX7 binding protein 1)
- PCIF1 (phosphorylated CTD interacting factor 1)
- PICALM (phosphatidylinositol binding clathrin assembly protein)
- PLCB4 (phospholipase C beta 4)
- PLD2 (phospholipase D2)
- PLOD1 (procollagen-lysine,2-oxoglutarate 5-dioxygenase 1)
- POLR1G (RNA polymerase I subunit G)
- POLR3F (RNA polymerase III subunit F)
- PTCRA (pre T cell antigen receptor alpha)
- PTMA (prothymosin alpha)
- PTPRU (protein tyrosine phosphatase receptor type U)
- RAB6B (RAB6B, member RAS oncogene family)
- RBM19 (RNA binding motif protein 19)
- RECK (reversion inducing cysteine rich protein with kazal motifs)
- RHOT2 (ras homolog family member T2)
- RIOK3 (RIO kinase 3)
- RIPK1 (receptor interacting serine/threonine kinase 1)
- RNF144A (ring finger protein 144A)
- RPS11 (ribosomal protein S11)
- RTL10 (retrotransposon Gag like 10)
- SAFB (scaffold attachment factor B)
- SETD4 (SET domain containing 4)
- SH3BP2 (SH3 domain binding protein 2)
- SLC25A44 (solute carrier family 25 member 44)
- SNAP25 (synaptosome associated protein 25)
- SNTB1 (syntrophin beta 1)
- SPG7 (SPG7 matrix AAA peptidase subunit, paraplegin)
- SPOCK2 (SPARC (osteonectin), cwcv and kazal like domains proteoglycan 2)
- STX7 (syntaxin 7)
- TBC1D2B (TBC1 domain family member 2B)
- TK2 (thymidine kinase 2)
- TOPORS (TOP1 binding arginine/serine rich protein, E3 ubiquitin ligase)
- TRPM3 (transient receptor potential cation channel subfamily M member 3)
- TSR1 (TSR1 ribosome maturation factor)
- UBQLN4 (ubiquilin 4)
- USP46 (ubiquitin specific peptidase 46)
- VILL (villin like)
- YBX3 (Y-box binding protein 3)
- YIPF2 (Yip1 domain family member 2)
- ZNF721 (zinc finger protein 721)
- ZNF93 (zinc finger protein 93)

Decreased expression (100):
- AATF (apoptosis antagonizing transcription factor)
- ACADVL (acyl-CoA dehydrogenase very long chain)
- ACP2 (acid phosphatase 2, lysosomal)
- ADAT1 (adenosine deaminase tRNA specific 1)
- APOBR (apolipoprotein B receptor)
- BCKDK (branched chain keto acid dehydrogenase kinase)
- C1orf54 (chromosome 1 open reading frame 54)
- CASZ1 (castor zinc finger 1)
- CCNT1 (cyclin T1)
- CD151 (CD151 molecule (Raph blood group))
- CD248 (CD248 molecule)
- CD69 (CD69 molecule)
- CDKN1A (cyclin dependent kinase inhibitor 1A)
- CFAP74 (cilia and flagella associated protein 74)
- CLPB (ClpB family mitochondrial disaggregase)
- CPNE1 (copine 1)
- CPOX (coproporphyrinogen oxidase)
- CSAD (cysteine sulfinic acid decarboxylase)
- CSTF3 (cleavage stimulation factor subunit 3)
- CTDNEP1 (CTD nuclear envelope phosphatase 1)
- CTNNAL1 (catenin alpha like 1)
- DNAJC3 (DnaJ heat shock protein family (Hsp40) member C3)
- DOLK (dolichol kinase)
- EFL1 (elongation factor like GTPase 1)
- EMP3 (epithelial membrane protein 3 (MAM blood group))
- FAM114A1 (family with sequence similarity 114 member A1)
- FBXL14 (F-box and leucine rich repeat protein 14)
- FHIP2B (FHF complex subunit HOOK interacting protein 2B)
- FTH1P5 (ferritin heavy chain 1 pseudogene 5)
- FTO (FTO alpha-ketoglutarate dependent dioxygenase)
- FURIN (furin, paired basic amino acid cleaving enzyme)
- GABARAPL2 (GABA type A receptor associated protein like 2)
- GDAP2 (ganglioside induced differentiation associated protein 2)
- GNG3 (G protein subunit gamma 3)
- GPR137B (G protein-coupled receptor 137B)
- HACD2 (3-hydroxyacyl-CoA dehydratase 2)
- HP (haptoglobin)
- HSPA4L (heat shock protein family A (Hsp70) member 4 like)
- IFIT1 (interferon induced protein with tetratricopeptide repeats 1)
- IFITM3 (interferon induced transmembrane protein 3)
- KIF13B (kinesin family member 13B)
- LIN37 (lin-37 DREAM MuvB core complex component)
- LSP1 (lymphocyte specific protein 1)
- MADCAM1 (mucosal vascular addressin cell adhesion molecule 1)
- MFSD11 (major facilitator superfamily domain containing 11)
- MGAT1 (alpha-1,3-mannosyl-glycoprotein 2-beta-N-acetylglucosaminyltransferase)
- MSL2 (MSL complex subunit 2)
- MUTYH (mutY DNA glycosylase)
- NARS2 (asparaginyl-tRNA synthetase 2, mitochondrial)
- NECTIN2 (nectin cell adhesion molecule 2)
- NHLRC2 (NHL repeat containing 2)
- NME3 (NME/NM23 nucleoside diphosphate kinase 3)
- NSF (N-ethylmaleimide sensitive factor, vesicle fusing ATPase)
- NTHL1 (nth like DNA glycosylase 1)
- OCEL1 (occludin/ELL domain containing 1)
- PCDHGB5 (protocadherin gamma subfamily B, 5)
- PELI2 (pellino E3 ubiquitin protein ligase family member 2)
- PEMT (phosphatidylethanolamine N-methyltransferase)
- PIBF1 (progesterone immunomodulatory binding factor 1)
- PODNL1 (podocan like 1)
- POLA2 (DNA polymerase alpha 2, accessory subunit)
- PRCC (proline rich mitotic checkpoint control factor)
- PUS7 (pseudouridine synthase 7)
- QTRT2 (queuine tRNA-ribosyltransferase accessory subunit 2)
- RAB4B (RAB4B, member RAS oncogene family)
- RAPGEF6 (Rap guanine nucleotide exchange factor 6)
- RCC1L (RCC1 like)
- REPIN1 (replication initiator 1)
- RIC8A (RIC8 guanine nucleotide exchange factor A)
- RMDN3 (regulator of microtubule dynamics 3)
- SASH3 (SAM and SH3 domain containing 3)
- SCD5 (stearoyl-CoA desaturase 5)
- SEMA4A (semaphorin 4A)
- SHPK (sedoheptulokinase)
- SLC12A2 (solute carrier family 12 member 2)
- SLC12A7 (solute carrier family 12 member 7)
- SLC25A28 (solute carrier family 25 member 28)
- SLC67A1 (solute carrier family 67 member 1)
- SLC7A7 (solute carrier family 7 member 7)
- STK39 (serine/threonine kinase 39)
- TAF4B (TATA-box binding protein associated factor 4b)
- TBL3 (transducin beta like 3)
- TESK2 (testis associated actin remodelling kinase 2)
- TMEM177 (transmembrane protein 177)
- TRIM22 (tripartite motif containing 22)
- TTI1 (TELO2 interacting protein 1)
- TYW1 (tRNA-yW synthesizing protein 1 homolog)
- TYW2 (tRNA wybutosine-synthesizing protein 2)
- UGDH (UDP-glucose 6-dehydrogenase)
- USB1 (U6 snRNA biogenesis phosphodiesterase 1)
- VASP (vasodilator stimulated phosphoprotein)
- WDR41 (WD repeat domain 41)
- WDR46 (WD repeat domain 46)
- WDR82 (WD repeat domain 82)
- XRCC1 (X-ray repair cross complementing 1)
- ZEB2 (zinc finger E-box binding homeobox 2)
- ZNF107 (zinc finger protein 107)
- ZNF16 (zinc finger protein 16)
- ZNF804A (zinc finger protein 804A)
- ZSCAN5A (zinc finger and SCAN domain containing 5A)
